Gene set: 24hr ajmaline
Species: Rattus norvegicus
Database: Enrichr library TG GATES 2020
Set type: genes differentially expressed in rat or human cells and tissues after a compound
Resource: https://toxico.nibiohn.go.jp/english/

Genes (90):
- Anxa7 (annexin A7)
- Atat1 (alpha tubulin acetyltransferase 1)
- Azin2 (antizyme inhibitor 2)
- Baz1a (bromodomain adjacent to zinc finger domain, 1A)
- Bckdha (branched chain keto acid dehydrogenase E1 subunit alpha)
- Bckdhb (branched chain keto acid dehydrogenase E1 subunit beta)
- Bcl6b (BCL6B, transcription repressor)
- Bdh2 (3-hydroxybutyrate dehydrogenase 2)
- Cadps (calcium dependent secretion activator)
- Cadps2 (calcium dependent secretion activator 2)
- Ccnl2 (cyclin L2)
- Cebpb (CCAAT/enhancer binding protein beta)
- Cep152 (centrosomal protein 152)
- Clybl (citramalyl-CoA lyase)
- Cmc1 (C-x(9)-C motif containing 1)
- Cmss1 (cms1 ribosomal small subunit homolog)
- Cyp8b1 (cytochrome P450 family 8 subfamily B member 1)
- Dbil5 (diazepam binding inhibitor-like 5)
- Dpyd (dihydropyrimidine dehydrogenase)
- Edil3 (EGF like and discoidin domains 3)
- Eml4 (EMAP like 4)
- Epb41 (erythrocyte membrane protein band 4.1)
- Epcam (epithelial cell adhesion molecule)
- Exoc3l2 (exocyst complex component 3-like 2)
- Fgf1 (fibroblast growth factor 1)
- Fhit (fragile histidine triad diadenosine triphosphatase)
- Fndc4 (fibronectin type III domain containing 4)
- Fxyd2 (FXYD domain-containing ion transport regulator 2)
- Gabbr1 (gamma-aminobutyric acid type B receptor subunit 1)
- Gas5 (growth arrest specific 5)
- GM44505
- Gpnmb (glycoprotein nmb)
- Gsta3 (glutathione S-transferase alpha 3)
- Hnrnpa2b1 (heterogeneous nuclear ribonucleoprotein A2/B1)
- Hnrnpu (heterogeneous nuclear ribonucleoprotein U)
- Hycc2 (hyccin PI4KA lipid kinase complex subunit 2)
- Immp2l (inner mitochondrial membrane peptidase subunit 2)
- Insig1 (insulin induced gene 1)
- Irf2bp2 (interferon regulatory factor 2 binding protein 2)
- Klf6 (KLF transcription factor 6)
- Kmt2e (lysine methyltransferase 2E)
- LOC100912031 (uncharacterized LOC100912031)
- LOC100912093
- LOC102555400
- Lpl (lipoprotein lipase)
- Masp2 (MBL associated serine protease 2)
- Mau2 (MAU2 sister chromatid cohesion factor)
- Mrpl50 (mitochondrial ribosomal protein L50)
- Msi2 (musashi RNA-binding protein 2)
- Nrbp2 (nuclear receptor binding protein 2)
- Nupr1 (nuclear protein 1, transcriptional regulator)
- Olr59 (olfactory receptor 59)
- Pabpn1 (poly(A) binding protein, nuclear 1)
- Pcf11 (PCF11 cleavage and polyadenylation factor subunit)
- Pdp2 (pyruvate dehydrogenase phosphatase catalytic subunit 2)
- Pltp (phospholipid transfer protein)
- Pnn (pinin, desmosome associated protein)
- Prss32 (protease, serine, 32)
- Rad51b (RAD51 paralog B)
- Rbm14 (RNA binding motif protein 14)
- Rbm26 (RNA binding motif protein 26)
- Rbm39 (RNA binding motif protein 39)
- Rbp7 (retinol binding protein 7)
- Rfx7 (regulatory factor X, 7)
- Rgs5 (regulator of G-protein signaling 5)
- Rnpc3 (RNA-binding region (RNP1, RRM) containing 3)
- RT1-CE5 (RT1 class I, locus CE5)
- Scd (stearoyl-CoA desaturase)
- Sdr39u1 (short chain dehydrogenase/reductase family 39U, member 1)
- Selenow (selenoprotein W)
- Sgcb (sarcoglycan, beta)
- Sil1 (SIL1 nucleotide exchange factor)
- Slc38a2 (solute carrier family 38, member 2)
- Slfn3 (schlafen 3)
- Sltm (SAFB-like, transcription modulator)
- Snrnp48 (small nuclear ribonucleoprotein U11/U12 subunit 48)
- Specc1l (sperm antigen with calponin homology and coiled-coil domains 1-like)
- Spink1 (serine peptidase inhibitor, Kazal type 1)
- Spp1 (secreted phosphoprotein 1)
- Sugct (succinylCoA:glutarate-CoA transferase)
- Sv2b (synaptic vesicle glycoprotein 2b)
- Tmem120a (transmembrane protein 120A)
- Tmem248 (transmembrane protein 248)
- Tsku (tsukushi, small leucine rich proteoglycan)
- Ugt2b1 (UDP glucuronosyltransferase 2 family, polypeptide B1)
- Usp54 (ubiquitin specific peptidase 54)
- Vps13b (vacuolar protein sorting 13 homolog B)
- Wfdc3 (WAP four-disulfide core domain 3)
- Zfp207 (zinc finger protein 207)
- Znrf1 (zinc and ring finger 1)
